Set: GSE138252 Ctrl-vs-HeartFail Hs LeftAtrium
Species: Homo sapiens
Database: Enrichr library Diabetes Perturbations GEO 2022
Study: GSE138252
Set type: genes differentially expressed in disease samples or models against controls
Resource: https://appyters.maayanlab.cloud/#/Gene_Expression_T2D_Signatures

Down-regulated or lower (196):
ADM, ALDH1A3, ALDOB, ALOX15, ALX3, AMDHD1, ARC, AREG, ARHGEF18, ATF3, BEX1, BGLAP, BMP10, BTG2, C1QTNF1, CCDC107, CCL2, CCL3, CDKN1A, CFAP61, CFB, CH25H, CHAC1, CHST3, CHST7,
CLCF1, COL25A1, COMMD3-BMI1, CPEB4, CREB5, CRIP1, CSF3, CSRNP1, CXCR4, DDX3Y, DRD4, EFNB3, EGR1, EGR2, ELL2, FABP1, FBXO2, FEZF2, FGFBP1, FIBIN, FKBP5, FOS, FOSB, FOSL1, FOSL2,
FRG2B, FSTL3, FTCD, GADD45B, GADD45G, GCSAM, GP1BB, HAS1, HBA1, HBA2, HBB, HDC, HLA-DRB1, HLA-DRB4, HLA-DRB5, HMOX1, HPCA, HPX, HSD17B14, HSFY1, IGFBP1, IL18R1, IL1R2, IL33R, IL6,
IQCJ-SCHIP1, ITIH4, ITLN1, ITPRIP, JUNB, KCNA4, KRABD3, KRT19, KRT7, LAG3, LDLRAD2, LRRC8A, MAPK4, MDK, MFSD2A, MKNK2, MMP19, MPP3, MSLN, MT1M, MT2A, MUC16, MUSTN1, MXRA5, MYBPH,
MYC, MYH7, MYRF, NBPF26, NFKBIA, NNMT, NPIPB6, NPPB, NRM, NTM, NXT1, OIT3, OR2AE1, OR4F16, OR4F29, OR5P2, OR6T1, OVCA2, OXCT2, P2RX1, PDIA2, PDK4, PDLIM4, PER1, PKHD1L1,
PLEKHF1, POSTN, POTEF, POTEI, POTEJ, PRF1, PRG4, PSD, PTGS1, PTGS2, PTX3, RASD1, RELB, RGS1, RGS2, RIMBP3, RIMBP3B, RIMBP3C, RIPK4, RPS4Y1, RSPO1, SALL3, SELE, SEMA4A, SERPINE1,
SEZ6L2, SFRP4, SLAMF8, SLC16A9, SLC19A2, SLC7A8, SLPI, SMAD7, SMYD2, SOCS1, SOCS3, SOHLH2, SPDYE2, STAB2, STC1, STK35, SYT4, TCL1A, TFAP2E, TG, THBD, TM4SF1, TMEM100, TMEM151A, TMSB4Y,
TNFAIP3, TNFRSF10C, TNFRSF12A, TPPP3, TREML1, TRIB1, TRIM63, TUBA3D, TUBA3E, UPK3B, USP9Y, UTY, VSTM1, WT1, XIRP1, ZBTB16, ZFP36, ZFY, ZNF189, ZNF513, ZNF821
